Organism: Homo sapiens
Source: Harmonizome dataset Carcinogenome Chemical Perturbation Carcinogenicity Signatures
Set type: small molecule perturbation
Association: gene-small molecule perturbation associations by differential expression of gene following small molecule perturbation
Measurement: gene expression by L1000 assay

Increased expression (886):
GNAI1, SLC1A4, COMP, FKBP14, MDM4, CDKN1B, ST3GAL5, CADM1, CTSD, GHR, TBC1D22B, GPR176, ARL4C, NDUFAF7, CASP2, SCAI, LATS1, CNTNAP3B, ZKSCAN8, ZFP91, DBF4B, SMG1, LRRC2, PRKG1, KMT2D,
ZNF480, ZNF675, KCNA1, ZBTB33, FN3K, ZNF549, STK10, MGAM2, COL11A1, FAM76A, ZNF254, BUB1B, KIAA1549L, GPR63, TRPC6, ZNF225, PDYN, ZNF345, NR1H2, ZBTB6, PEDS1, RPS6KA6, TAF13, MCHR1, IL13RA1,
ZNF550, VN1R1, PCDHB8, GPATCH2L, ZNF343, ZNF460, ZNF221, ZNF155, TMOD2, ZNF667, FSD1, RECK, MMP27, ZNF780B, ZNF124, RHBDL1, THBS2, SHH, PTK2B, RLBP1, PCDHGA11, ZP2, THAP9, TAPT1, ABHD6,
PDE12, ZNF391, HCN4, SCN2A, TEX12, GUCY2F, GRIN2B, FAABTP, IAPP, TIMP2, ZNF257, PDE6B, CFAP68, P2RY4, TAF4B, CCDC144A, CPAMD8, ASCL2, AP4E1, KCNV2, ZNF682, RPE65, CNTN5, S1PR5, TAS2R4,
IFNA5, NPY4R2, OR1A2, OR1D4, ZNF471, INCENP, GOLGA6B, TRHR, INPP5B, RASA2, ZNF493, TLL1, RPGRIP1L, ERN1, MTNR1A, KLRC4, TCEANC2, RASL10A, GABRA4, GRID2, ZNF208, LYZL6, LRRTM4, OPCML, WDR7,
ZNF407, CCDC177, SAPCD1, SHOX2, IMPG1, OR2B2, EIF5A2, GPR85, CTAGE1, ZNF154, ADAMTS20, CHRNB4, OVOL3, CD300C, LINC02854, SCN8A, DUSP28, JPH3, PAPOLB, A4GNT, ZNF234, MYBPC2, FAM135A, KPNA5, PPARA,
ZBTB3, GALR1, NIPSNAP3B, HTRA1, SH3TC2, ZNF749, GTPBP10, FSHR, TAS2R10, ZNF8, TXLNG, BMP4, PAX1, PPEF2, GPALPP1, OR2W1, MSH4, TSPAN2, DIAPH3, PYHIN1, CCNK, FAM13C, PRR14L, PRDM9, ISOC1,
IKZF3, NANOS3, H2BC17, ATP1B4, SPICE1, MYCT1, SLC6A12, COQ8B, CLDN14, THRB, ZNF157, BET1L, MYO3A, PTPN14, RAVER2, ZNF141, LOC100996750, OR2F2, MYO16, TBR1, NABP1, METTL2A, CCL2, OR2J3, SH2D3C,
IFNA8, FGF7, SPRYD7, MMP1, NPHP1, CDX4, LBX1, GNG13, PRSS16, STMN3, PCDHA2, VPS50, SCRT1, TAS2R8, EGF, FUT1, GRM7, ZNF112, SCN11A, MCF2L2, CCDC121, RFPL1, FRMPD4, HSD17B6, CNKSR2,
CBFA2T3, OR1E1, ZNF674, PITPNM3, CCDC82, NMBR, B3GALT1, ZNF81, SYN3, DFFB, TAS2R16, GPR21, TREX2, ARSJ, AIRIM, AMELX, KRT36, OPN1SW, ZNF132, POU1F1, GLRA3, ENTREP2, QPCTL, KERA, PMCH,
TEC, OMD, PRKCI, MAP9, PTTG2, PDE6C, MMP25, TIGD6, COLQ, PAX4, CRYGA, SENP7, TRPC5, MLNR, H1-3, PPP1R13B, ZNF814, RAB43, GPER1, LDAF1, ZFP69B, TAS2R13, SP4, SLC9A7, ZNF329,
MAPK12, PCDH11X, CYSLTR1, PPARGC1B, NCS1, SPIN2A, ZNF613, LRIG2, MINPP1, ART3, MYH1, MYOZ2, XIAP, ZNF37A, CEP97, RIT2, SCIN, GAD2, ZNF514, ZNF45, ZNF235, DCAF13, ZXDB, FOXD3, SPATA7,
SLC5A4, SPACA1, LOC128966601, MTA2, BRWD1, OR10J1, PHF14, PURG, COL4A4, ANKRD34C, H2BC3, FSCN2, PRH1-TAS2R14, OPN1MW3, SUV39H2, SLC25A30, OR2B6, SNTG2, PRKCE, ATAD5, OR2J2, ZNF492, USP53, SLC8A1, TRDN,
TMEM143, H2BC15, IFNA16, KCNJ14, EPHB1, MLLT1, NRP2, PDPN, YOD1, OR7E24, WIF1, CDY1, MTMR7, ABCB8, HOXD12, TRIM10, AMOT, SIKE1, KALRN, ALDH1B1, CHRNB3, OGFOD1, ZNF362, RAPGEF1, ADAM9,
MC5R, KIF24, AGBL3, MMP13, HTR1B, ZNF551, TNFRSF10D, SPRED2, DOT1L, PDE5A, RCVRN, CNOT3, IPO13, IFNA7, TP73, NDUFAF5, DGKB, DUSP21, DRD3, SORCS3, PHC3, FOS, IFNW1, ADRA1B, MEGF8,
GJA9, KIR3DL1, CHRM2, NR5A1, KRTAP2-3, ZSCAN12, AANAT, ZNF286A, ADAM22, LGALS12, LPA, CRHR2, PAX7, OMP, COL8A1, NRDE2, HCRT, ANP32D, C5AR2, ADM2, ARHGAP28, OR5I1, KNL1, PTGIS, PPARD,
SPO11, TACR3, GRM5, NPVF, MYH15, SCN4A, EXO5, FGF16, SPATA1, H4C7, RBM41, ARHGEF38, CDH9, SPPL2B, DGKQ, GSC2, GPR6, GCM2, TAS2R3, CYLC2, GPRC5D, TRIM49B, CINP, POU2F3, TMEM209,
HRH4, FLT4, ITGA1, KRT32, FKRP, CDH20, NANOG, AKT2, MAU2, FOXE3, TRIM46, MYEF2, CPSF4, OR10H2, BCO1, CRB1, MCPH1, RAB40A, CA3, KCNC1, GSG1, USP27X, SSTR1, SPTA1, KANSL1L,
RNF17, FAM204A, BMP10, DNAJC28, SYN2, TMEM120B, ANKS1B, GRIN2D, KCNQ2, MAGEB4, MRLN, LGALS13, FGF20, SLC2A11, OR2H1, JAK3, HSF1, NEUROG2, IMPG2, MSR1, CACNG1, IFNAR1, GALR3, PCCA, RAD21L1,
DAGLA, ATXN3L, INSRR, ADAMTS6, CDC37L1, SCN3A, SLC35A5, ARC, GNRHR, IFNA21, GAN, ZNF571, SEMA3D, TEF, COPS7B, MORC1, APOL5, WNT3, KRTAP9-9, MTRF1L, SKI, PCDHA6, CPSF7, NRXN3, NOX3,
SLC6A5, RBBP5, PLA2G2F, PROX1, WNT2B, ARMC9, LRRTM2, MROH9, ATP11A, SLC30A1, ABI3BP, IPO8, H1-4, NOX4, STRN3, ELAC1, IL12B, NFKBIE, INVS, PRKD1, HTR2C, KRT83, ZNF548, DGKI, CEMIP,
MAGEB3, PIWIL1, PLXNB1, MAP3K7CL, HUS1, ZNF80, ITGA4, IFT54, POU6F2, OR3A2, ZNF253, CFAP43, LRRC3, ETV3, CNTN6, PARPBP, FRS2, TMA16, NOL10, TEP1, HYOU1, GYPE, PRRG3, P2RX7, TGFBR1,
CENPQ, MAGIX, PAPOLG, B3GALT2, LOC124906280, ST8SIA3, H2BC11, ZNF442, SIGLEC9, UCN, LRP1B, LOC102725023, VHL, FGFR4, TAS2R9, SLC7A4, UCP1, PLA2R1, SRY, PLSCR2, PPP1R3A, DCAF15, AFAP1, G6PC2, PCDH8,
SYN1, ADAMTS2, KCNMB4, AKAP5, AIPL1, PTPRK, TRPC7, GPLD1, LMTK2, APOBR, OR11A1, R3HCC1L, PLA2G2E, ADRA1A, ACVR2B, PRIM2, LYL1, TLX2, CDKL5, PCDHGA9, KLHL11, CCDC102B, THUMPD2, RXFP3, TRPC4,
ASIC3, MACO1, SLC30A4, WNT6, ZNF701, ZIC3, ABHD18, NEU3, PSG3, IFFO1, TRAPPC11, LRIT1, AJAP1, TAF6L, STRN, MSX2, PPEF1, C8G, SIRPA, CMKLR2, ZNF665, GNAT2, SHOX, OVOL1, DNMT3A,
DGKE, KIF26B, PAQR5, SLC24A4, SPATA17, CASS4, ATRNL1, OCM2, PRKN, CATSPERG, RASA3, GNRH1, TRAPPC6A, ACOXL, TRAPPC13, LRTM1, ZPBP, H2AP, TNP2, TRIM13, LUM, ZNF180, LAMB4, ELOA2, P2RX6,
ITGB1BP2, DAZL, ANGPTL2, IFT74, SOX14, ZBTB7C, NSUN7, ARK2N, SCGB2A1, BTC, MOCS1, AVPR1A, TREML2, PDE6H, RRH, MSTN, L1TD1, ST8SIA2, DCAF17, CHRM5, ZNF214, OR3A1, PPP1R37, KCNE1, F2RL2,
RGS18, PLAA, RAB21, CRYBA4, KCNQ3, GRM6, ETAA1, ZNF623, NEB, SEMA4F, CABP1, ATP2B3, SLC20A2, PSG4, SMPX, ZNF223, DOK5, TBL1XR1, MTAP, ADCY10, KCNK13, NTNG2, BAX, GINS4, SCRN3,
LRRC17, TAF1B, PRDM10, NPBWR2, HOXB8, ZNF287, RIMS1, SCG2, LCOR, TBCEL, ASS1, EXT1, TMEM223, ADGRG1, FBXO41, GPR173, SIRT4, PKD2L2, GRK4, BRCA2, IL12RB1, KIAA0408, IL37, GJA5, OR12D3,
YIPF4, SEC14L4, PIAS2, GRIK3, GPR135, PARD6B, KCNK2, NCR1, COL19A1, USH2A, EFNA2, BTG4, LOC100996709, DOP1A, GPR22, GABRQ, B3GALT5, CAPN5, NACAD, ZNF215, NTN1, TAGLN3, B4GALT6, NTN3, PRLH,
GHRHR, MDM2, MIS18BP1, STIMATE, GPRIN1, SWAP70, PCDHGA8, CACNA1C, TRHDE, SUSD5, GJD3, MIMS2, PCDHB1, TRMT9B, SMNDC1, CCIN, PRAMEF12, FEZF2, GPR50, SLC22A17, MC3R, NEUROD2, VARS1, ACTN3, ZFP37,
WNT1, PRMT8, FCAR, NXPH3, ZBTB18, ABCA4, ADAP2, RFPL2, CHRM4, EPB41, TULP2, TBC1D8B, SCN3B, PTGDR, CCN4, GABRA1, RAD52, MYLK3, CDX1, MBTD1, RALGPS2, NR2C1, KCNV1, HHLA1, DCAF4,
EHD3, CUZD1, DDX11, RAG2, HID1, SBF1, ZCCHC4, DDX4, GABRA5, LRCH1, CABP5, KCNAB1, TSBP1, SNAPC4, DIPK1A, VENTX, SPATA31A3, ZNF334, PLCH1, GYS2, SOX2, RDH14, KLHDC3, BRS3, GPR27,
SEPTIN4, TEX15, TBX1, PSG5, UTF1, RHD, HESX1, PARP11, MRPS18C, ARPP21, ANKRD44, SCN9A, DOK3, CELA3A, NUP42, GFM1, PLA2G4A, DKK3, MMP2, JHY, EPHA5, GP6, PPIAL4H, ZNF175, HCRTR1,
SLC25A31, ZNF304, DNAJC17, PCGF1, DYRK4, MUC2, ZFR2, ADAM18, SLC16A10, DYRK1A, CIBAR1, TOP3B, EPB41L4A, SPATA6L, BFSP2, SLC4A5, CHRNA4, THOP1, SUPV3L1, GTF2IRD2B, KRTAP1-3, EMILIN2, GMCL1, LSAMP, RTN2,
GNL3L, EPB41L5, PEX5L, CYP2J2, FAAP20, TP53I11, CD84, PLPPR4, PMM2, PLA2G12A, SPOCK3

Decreased expression (74):
- BASP1 (brain abundant membrane attached signal protein 1)
- FBXO7 (F-box protein 7)
- UBE2C (ubiquitin conjugating enzyme E2 C)
- TOMM34 (translocase of outer mitochondrial membrane 34)
- YME1L1 (YME1 like 1 ATPase)
- CD81 (CD81 molecule)
- TRAP1 (TNF receptor associated protein 1)
- CTSL (cathepsin L)
- LAGE3 (L antigen family member 3)
- PPP2R3C (protein phosphatase 2 regulatory subunit B''gamma)
- MAP3K4 (mitogen-activated protein kinase kinase kinase 4)
- ICAM3 (intercellular adhesion molecule 3)
- TAC4 (tachykinin precursor 4)
- FASTKD5 (FASTK mitochondrial RNA regulator 5)
- OXSR1 (oxidative stress responsive kinase 1)
- CRTAP (cartilage associated protein)
- CD320 (CD320 molecule)
- PRCP (prolylcarboxypeptidase)
- VAT1 (vesicle amine transport 1)
- DYNLRB1 (dynein light chain roadblock-type 1)
- CREB1 (cAMP responsive element binding protein 1)
- ILK (integrin linked kinase)
- TENT5A (terminal nucleotidyltransferase 5A)
- CDK4 (cyclin dependent kinase 4)
- THAP11 (THAP domain containing 11)
- MAP4K4 (mitogen-activated protein kinase kinase kinase kinase 4)
- GAA (alpha glucosidase)
- RPA3 (replication protein A3)
- LOC112694756 (uncharaterized LOC112694756)
- KCTD5 (potassium channel tetramerization domain containing 5)
- WASF2 (WASP family member 2)
- AAR2 (AAR2 splicing factor)
- INTS3 (integrator complex subunit 3)
- PTOV1 (PTOV1 extended AT-hook containing adaptor protein)
- TMSB4X (thymosin beta 4 X-linked)
- MTPAP (mitochondrial poly(A) polymerase)
- CLTC (clathrin heavy chain)
- RPS6KA1 (ribosomal protein S6 kinase A1)
- TRPC4AP (transient receptor potential cation channel subfamily C member 4 associated protein)
- BST2 (bone marrow stromal cell antigen 2)
- ATP5F1B (ATP synthase F1 subunit beta)
- IST1 (IST1 factor associated with ESCRT-III)
- LASP1 (LIM and SH3 protein 1)
- PMF1-BGLAP (PMF1-BGLAP readthrough)
- TARS1 (threonyl-tRNA synthetase 1)
- PGM1 (phosphoglucomutase 1)
- SEC31A (SEC31 homolog A, COPII component)
- ANO10 (anoctamin 10)
- ATP6AP1 (ATPase H+ transporting accessory protein 1)
- PSMG1 (proteasome assembly chaperone 1)
- AKR7A2 (aldo-keto reductase family 7 member A2)
- COPZ1 (coat protein complex I subunit zeta 1)
- CIB1 (calcium and integrin binding 1)
- TNIP1 (TNFAIP3 interacting protein 1)
- GALE (UDP-galactose-4-epimerase)
- PDCD6IP (programmed cell death 6 interacting protein)
- CARM1 (coactivator associated arginine methyltransferase 1)
- SERPINB6 (serpin family B member 6)
- RPN2 (ribophorin II)
- AARS1 (alanyl-tRNA synthetase 1)
- TNFAIP3 (TNF alpha induced protein 3)
- ST6GALNAC2 (ST6 N-acetylgalactosaminide alpha-2,6-sialyltransferase 2)
- ADO (2-aminoethanethiol dioxygenase)
- INPP1 (inositol polyphosphate-1-phosphatase)
- EIF4A3 (eukaryotic translation initiation factor 4A3)
- GET1 (guided entry of tail-anchored proteins factor 1)
- CHMP6 (charged multivesicular body protein 6)
- CDC25B (cell division cycle 25B)
- BHLHE40 (basic helix-loop-helix family member e40)
- PYGL (glycogen phosphorylase L)
- NCAPD2 (non-SMC condensin I complex subunit D2)
- DLGAP3 (DLG associated protein 3)
- PTER (phosphotriesterase related)
- PRDX1 (peroxiredoxin 1)

Set: CRCGN016_MCF10A.WT.HP_24H:O24
tolazamide 11.22 um perturbation at 24 h in MCF10A.WT.HP (Carcinogenome)
